Set: MCF7 AG-14361 1ΜM 24H
Species: Homo sapiens
Database: Enrichr library Sciplex Drug Perturbation Signatures 2025
Set type: genes differentially expressed after treatment with a drug or compound
Resource: https://jaspar.elixir.no/

Up-regulated or higher (498):
AARS1 ABCB9 ABHD2 ABR ACTN4 ACTR2 ADAM17 ADPGK AEBP2 AFF1 AGAP3 AGPAT2 AHCYL1 ALG3 ANAPC16 ANAPC5 ANKH ANKIB1 ANKRD27 ANLN ANXA2 AOPEP APPBP2 AREG ARF4
ARFGAP2 ARFGEF1 ARL3 ARRDC1 ATAD2 ATL2 ATP13A3 ATP1A4 ATP1B1 ATP1B3 ATP2C1 ATP5F1E ATP6V0D1 BAIAP2L1 BAZ2B BCAS2 BICD2 BIRC6 BLM BMPR1A BOLA1 BRD9 BRWD1 BSG CA8
CALM1 CALR CAMSAP2 CARM1 CBX4 CCDC47 CCT5 CD81 CD9 CDC25C CDC42BPA CDCA4 CDV3 CELSR2 CENPE CENPF CEP78 CEP95 CERS2 CERS4 CFAP161 CHDH CHEK2 CIP2A CKAP4
CKAP5 CKS2 CLDN3 CLIC4 CMYA5 CNOT10 CNOT6 CNPY2 COMMD1 COPB2 COX6B1 CPEB3 CRY1 CSNK2A2 CTBP2 CTCF CTDSPL2 CTNNB1 CTPS2 CTSD CXXC5 DAAM1 DAGLB DCAF5 DDX17
DLG5 DNAJC5 DNMBP DOCK1 DPM1 DPY19L4 DSPP DSTN DSTYK DTNA DYRK1A ELOF1 ELOVL5 ENAH EPB41L5 EPS15 EPS8 ERBB3 ERN1 ESR1 ESYT1 ESYT2 ETF1 ETFA EZR
FAM174B FAR1 FERMT2 FKBP4 FLNB FMN1 FOXA1 FOXK2 FOXO3 FRA10AC1 FRS2 FUT8 FXYD3 FZR1 G3BP2 GALNT6 GALNTL6 GAN GANAB GATA3 GCN1 GDF15 GET1 GFRA1 GINS1
GNAS GNPNAT1 GNPTAB GOLGB1 GOLPH3 GPATCH2 GPRC5A GRHL2 GTF2A1 GTF3A GTF3C2 GTSE1 H2AC6 HDGFL3 HIF1A HIPK1 HLA-A HMMR HNRNPR HSCB HSP90B1 HSPA5 HSPB1 IFI6 IGFBP5
IGSF1 IGSF3 ILKAP ILRUN IMMT INF2 INTS1 INTS7 INTS8 IQGAP3 IRAK1 IREB2 IRF2BPL ITGAV ITGB4 ITPR2 JPT1 KANK2 KCTD20 KDM5B KIAA0319L KIAA0586 KIF14 KIF21A KIF2A
KLHL8 KMT2C KPNA2 KPNA4 KPNA6 KRT19 KRT8 KRT80 KTN1 LAMP2 LARGE1 LARS1 LDLR LETMD1 LITAF LMNA LRCH1 LRPAP1 LRSAM1 LTAP1 MACF1 MAD1L1 MAGT1 MALRD1 MAP3K3
MAPK6 MB21D2 MBOAT1 MCM4 MCM9 MDM2 MDM4 MED13 METTL26 MGP MIA2 MIDEAS MINDY3 MKI67 MLEC MLH3 MLXIP MPZL3 MRPL10 MRPL13 MRPL4 MRPL41 MSH6 MSI2 MYH9
MYO9A N4BP3 NABP2 NAMPT NAV1 NCAPG NCOA3 NECTIN2 NEDD9 NELFCD NFX1 NHERF1 NME3 NMRAL1 NMT2 NPM1 NPR2 NPTN NR6A1 NSD1 NUCKS1 NUP153 NUP58 NUSAP1 NXNL2
OCIAD1 OCLN OSBP OSBPL7 OSGIN2 OTUD7B P4HA1 PABPC1 PAFAH1B2 PALLD PANK3 PAPOLA PARD6B PARK7 PATJ PAWR PAXBP1 PAXIP1 PCSK2 PDZD8 PERP PHF12 PHYKPL PIGU PIK3R1
PIP5K1A PKIB PKM PLCXD3 PLD3 PLOD1 PLXDC2 POGZ POLR1B POMT2 PPM1A PPM1D PPP1R13B PPP1R13L PPP2R2A PPP6R3 PREPL PRICKLE2 PRIM2 PRMT5 PRPF4 PRR11 PRUNE1 PSMB7 PSME4
PTBP3 PTMA PTMS PTPRA PUF60 PXDN R3HCC1L R3HDM1 RAB3D RAB3GAP1 RANBP10 RAP2C RBM6 RC3H1 RCOR1 RDX REL RHEB RHPN2 RIOK1 RMND1 RMND5B RNASE1 RNF10 RNF11
RNF114 RNFT1 ROCK1 RPL11 RPL15 RPL30 RPL37A RPL7A RPS14 RPS16 RPS17 RPS18 RPS2 RPS7 RTN3 S100PBP SAFB SARAF SCAF11 SCAMP2 SCARB1 SCARB2 SCD SDC4 SDHB
SEC24A SECISBP2L SELENOS SENP5 SERINC5 SERPINA3 SERPINE1 SESTD1 SETD1B SETDB1 SFTPA2 SFXN2 SGCG SGPP1 SH3BP5 SH3GLB2 SIPA1L2 SLC25A25 SLC35H1 SLC3A2 SLC44A1 SLC44A2 SLC71A2 SNRPD3 SNX1
SNX14 SNX4 SPAG9 SPATS2 SPTBN2 SRGAP1 SRI SSH1 STIL STX12 SULF2 SUPT6H SUSD6 SYTL4 TAB2 TACSTD2 TAF6 TAOK1 TAOK3 TEX14 TEX2 THOC2 THSD4 TIMP3 TJP1
TJP2 TLK1 TMBIM6 TMED10 TMED2 TMEM131L TMEM238 TMEM51 TMEM54 TMEM59 TMEM87A TMEM87B TNFAIP8 TNPO1 TPD52L1 TPM4 TRAM1 TRAM2 TRAPPC9 TRIM25 TRIM28 TRIM37 TSEN15 TSLIG1 TUBD1
TUBGCP5 TUFT1 TXNRD1 UBE2B UBE2G1 UBE2H UBE2Z UBE4A UBL3 UBR3 UGDH UGGT1 ULK1 USP13 USP3 USP32 USP7 USP8 UTRN VAC14 VASP VCL VMP1 VTI1A WAC
WDFY3 WDR47 WEE1 WWP1 WWTR1 XPR1 YTHDF1 YWHAQ YWHAZ YY1 YY1AP1 ZBTB7A ZMIZ1 ZMYM5 ZMYND8 ZNF217 ZNF367 ZNF398 ZNF609 ZNF703 ZNF75A ZNHIT1 ZRANB1

Down-regulated or lower (499):
NDUFA10, HOOK3, SAMD12, LOC112694756, DIP2C, HDLBP, SLX4IP, PPP6R2, HS6ST3, IGF1R, EEF1A2, WDR7, UVRAG, SIDT1, NAA25, TBC1D22A, NECAB1, SCUBE2, ALMS1, ATOSA, SUMF1, YAP1, ZNRF1, MTA3, DIAPH2,
PCSK6, CHD8, EIF4G1, CFAP44, PIEZO1, RPL6, ARMC9, STRBP, DYNC2H1, RACK1, TAF2, CD63, WASL, SRSF4, GTF2I, FNBP1, MAP4, SRRM1, UBAP2, OSBPL10, HDAC8, ANXA4, ATP9A, PPP1R12B, CENPP,
EMCN, CADM1, TMEM120B, KCNK6, GPHN, EPS15L1, KYNU, ANO10, ATP6V0E1, PPIG, SNRPD2, MCM3, PHACTR2, NT5C2, GRIK5, SMYD3, TPD52, KDM3B, PRPF3, TP53, CD151, NUMB, TAF3, MAML2, CCS,
GALC, PIGL, FARP2, LATS1, EEF2K, SECISBP2, WWOX, EMP2, VAPB, PRKRIP1, DNASE1L1, SPTSSB, SERPINA2, ANP32B, CCT2, VPS13B, RERG, PCED1B, MYO16, TRIM33, SEMA3C, CSTPP1, HSP90AB1, STRN3, RNF216,
CHLSN, KIF16B, SMG9, ZNF804B, TBX2, AP3B1, GPATCH8, MINDY2, RNF103-CHMP3, KCNJ3, TRAPPC12, PSMB4, FOXP1, TFDP2, VPS41, SH3D19, KANSL1, EIF4G3, ARID1B, SUCO, BCAS3, DGKH, TUT7, PRKDC, GNGT1,
NDUFS8, HSPA9, ZFAND3, EPN2, SERBP1, ACBD6, NRG3, SPPL2A, ARHGEF12, CACUL1, BANP, JARID2, LGALS12, LMBR1, TRPS1, SF3B1, ZRANB3, HMCN1, SETD3, WDPCP, COG6, ERBB4, CUX1, BAZ2A, SLC9A1,
NEBL, RBBP7, ATAD2B, TGOLN2, TPBG, PPP2R5E, PCNA, PTGES2, CARMIL1, BPTF, PCCA, YJU2, PUM2, CEBPZ, OLA1, NCOR2, NMT1, DYNC1LI1, HDHD3, SPATA17, ILF2, ANKRD11, LRRFIP1, RAD51B, DST,
ADCY9, RNF150, CHD9, PTPRJ, USP25, RBMS1, KIF13A, ADARB1, ELF2, BMPR1B, TMSB10, TFF1, PIAS1, NCOR1, HNRNPU, H2AJ, ARHGAP35, FTO, ANKRD50, ASPM, SELENOF, MRTFA, MRPL30, EPHB4, H3-3B,
FBXL18, CAPN8, ARSD, ABCA12, CAMK2D, MLLT3, POLK, SMIM14, SHANK2, CYBA, PDXDC1, FAF1, ESRP1, EVI5, MAML3, PGCKA1, TENT2, GTF2IRD1, ASH1L, GPRC5C, RPS19, DICER1, SENP6, TBL1XR1, ZFP36L2,
HECTD4, TPT1, FRYL, TMCC1, SS18, SETX, PCCB, ARID2, AGR2, CERS6, WDR43, RPL32, CCNY, PAPSS2, RBM39, STARD13, SLC38A1, DNAJC1, ALCAM, N4BP2L2, PREX1, EIF2AK2, LRMDA, COX8A, EEA1,
SYCP2, MARCHF5, ATP8B1, FAM204A, ATP11C, DNPEP, STK24, POC1B, EEF2, RALGAPA2, ISG15, RIMS2, TBL1X, TCF25, TMTC2, RPL4, ATXN7, EIF3H, MUSK, NCOA2, CTNNA1, CDH18, LDLRAD4, HS3ST3A1, RPL14,
SHISA9, ICA1, CMC2, MAPT, ZNF652, CLDN4, TTC17, INPP4B, NUP160, MDN1, EPHA4, DDX6, GREB1, NCOA1, NCKAP5, CLASP1, GAPDH, TM7SF2, GATAD2B, UBE2E2, HIVEP3, PITPNC1, LYPD6B, USP9X, DROSHA,
ZDHHC12, SMARCD2, THADA, FGF13, PBX1, TOP1, CTNND2, STX16, TATDN1, CLINT1, CAMKMT, RAB10, RASSF8, THBS1, BRIP1, KRT18, FBP1, ABL1, CNKSR3, MAP7, AK1, CPSF3, PCLO, ARL15, PDSS1,
AHCYL2, SRP72, RSF1, CDK4, NUDC, MPP7, LSG1, FBXW7, MAP4K5, CFDP1, TMOD3, BTAF1, PARD3, GLRA3, MAP3K5, APBB2, NEDD4, PDXK, NIPAL2, SLC7A2, NDUFA13, MZT2A, ZNF33A, IMMP2L, MARK4,
VPS72, AFF4, NARS2, DSCAM, AKAP1, TKT, FBXL17, ATG7, MGA, TMEM164, NDUFAF6, TMEM178B, SIPA1L1, GPR107, TK1, ASCC3, UBB, LARP4B, TET2, XPO1, UNK, GLG1, POTEF, BMP7, MYO1D,
MED13L, RAD17, HELLS, FIGN, STYXL1, SUCLG2, MTSS1, VPS13D, CCDC170, EID1, NHSL1, SHROOM2, ELOVL6, KATNIP, GPR137C, ZFYVE16, ATG10, MIPOL1, RPL12, DNMT3A, EIF4G2, TBC1D5, SFPQ, MYOF, FOCAD,
IPO9, VGLL4, MYL6, CANX, LIMS1, PTEN, CSNK1A1, PTPRG, NDUFS1, CDYL, RAD18, RPLP1, DCDC2, CYP20A1, SCD5, RBBP4, DNAJC11, SDK1, PUM1, ADGRG6, CELSR1, DLGAP3, ENO1, AGAP1, MGAT5,
COA1, RPL37, SNRNP70, UBE2K, NPAS3, SVIL, RPS6, RPL3, ARHGAP1, CMSS1, VCP, COG5, CCNI, VPS53, THRAP3, SFXN1, GOLGA2, ATXN2, ARB2A, ZNF566, NUB1, ZNF148, PPIB, THRB, TANC2,
ITPRID2, CSDE1, HNRNPA2B1, KMT5B, CASK, SASH1, SLC2A10, LDHA, SMARCA4, MEIS1, SERP1, CSE1L, BRK1, SET, PMEPA1, SAMD4A, GNA14, NMD3, GAPVD1, RPS25, GPC6, DLG1, TASOR, TMED8, ADGRV1,
HEXA, PCDHB16, TRUB2, NRCAM, UBR5, RPL27A, MGMT, SMG7, ACACA, ZNF146, DTNB, RPLP2, NAP1L1, IRF3, XRCC5, EPB41, SLC22A15, PRKCE, EIPR1, BCL9L, MPP2, RAD51C, FRMD5, MAU2
